# Dapagliflozin ((2S)-1,2-propanediol, hydrate)_SNU-423

Organism: Homo sapiens
Source: Harmonizome dataset Tahoe Therapeutics Tahoe 100M Perturbation Atlas
Set type: drug perturbation
Association: gene-drug perturbation associations by differential expression of gene following drug perturbation
Measurement: gene expression by RNA-seq

Dapagliflozin ((2S)-1,2-propanediol, hydrate) perturbation in SNU-423 cell line (Tahoe Therapeutics)

Increased expression (100):
SOD2, MYH9, CADM1, TRIO, FNDC3B, NAV2, KCNMA1, PDE10A, ZMIZ1, IGFN1, PCBP2, GBE1, UGCG, ADM, VEGFA, NDRG1, GRIN2A, MYOF, FMNL2, HSP90AB1, SPTBN1, FNIP1, AGAP1, EEF2, SDK1,
ZFP36L1, MSN, ICAM1, ZNF292, C3, SPAG9, ENO1, GOLGA4, MXI1, PRELID2, UBA6, PLIN2, RB1CC1, RBPJ, ELL2, APP, FLNB, HELZ, HIVEP2, NAMPT, TENT5A, FRMD4A, AKT3, ABCA1, FHIP1A,
PGK1, HNRNPA2B1, STC2, USP9X, CDH13, PFKP, MACF1, RPS18, LOXL2, HUWE1, HMGA1, DST, TNIP1, SQSTM1, TNS3, UBE2H, ARHGEF3, ATP13A3, IRAK2, FLOT1, COL8A1, WTAP, LRRFIP1, SEPTIN9, CD109,
RPL3, PKM, BACE2, RND3, PPARD, LDHA, SCD, ESYT2, AFDN, PPP1R15A, MMP12, MCL1, ZHX2, ATXN1, APLP2, RPS12, FRMPD4, JARID2, PHF21A, NOTCH2, CTNNB1, P4HA1, DTNA, CEP250, PTPRJ

Decreased expression (100):
- VIM (vimentin)
- GLIS3 (GLIS family zinc finger 3)
- BICC1 (BicC family RNA binding protein 1)
- DCBLD2 (discoidin, CUB and LCCL domain containing 2)
- VCL (vinculin)
- GAPDH (glyceraldehyde-3-phosphate dehydrogenase)
- HLA-B (major histocompatibility complex, class I, B)
- SLC38A2 (solute carrier family 38 member 2)
- CD44 (CD44 molecule (IN blood group))
- TMSB10 (thymosin beta 10)
- TPT1 (tumor protein, translationally-controlled 1)
- PHLDB2 (pleckstrin homology like domain family B member 2)
- ITGA2 (integrin subunit alpha 2)
- THBS1 (thrombospondin 1)
- NABP1 (nucleic acid binding protein 1)
- RIGI (RNA sensor RIG-I)
- HMGA2 (high mobility group AT-hook 2)
- EHBP1 (EH domain binding protein 1)
- AHNAK (AHNAK nucleoprotein)
- IQCJ-SCHIP1 (IQCJ-SCHIP1 readthrough)
- OSMR (oncostatin M receptor)
- TMSB4X (thymosin beta 4 X-linked)
- EIF1 (eukaryotic translation initiation factor 1)
- KPNB1 (karyopherin subunit beta 1)
- PALM2AKAP2 (PALM2 and AKAP2 fusion)
- PALLD (palladin, cytoskeletal associated protein)
- RPLP1 (ribosomal protein lateral stalk subunit P1)
- ZMYND8 (zinc finger MYND-type containing 8)
- ZBTB20 (zinc finger and BTB domain containing 20)
- RRBP1 (ribosome binding protein 1)
- MARCKS (myristoylated alanine rich protein kinase C substrate)
- NRP1 (neuropilin 1)
- FTL (ferritin light chain)
- BPTF (bromodomain PHD finger transcription factor)
- ARL6IP1 (ARL6 interacting reticulophagy regulator 1)
- HSPA5 (heat shock protein family A (Hsp70) member 5)
- IGFBP3 (insulin like growth factor binding protein 3)
- NCOA7 (nuclear receptor coactivator 7)
- LOC112694756 (uncharaterized LOC112694756)
- SEMA3A (semaphorin 3A)
- ANXA2 (annexin A2)
- PNRC1 (proline rich nuclear receptor coactivator 1)
- XAF1 (XIAP associated factor 1)
- COL1A1 (collagen type I alpha 1 chain)
- CAVIN1 (caveolae associated protein 1)
- NF1 (neurofibromin 1)
- RPL36A (ribosomal protein L36a)
- WSB1 (WD repeat and SOCS box containing 1)
- CXCL8 (C-X-C motif chemokine ligand 8)
- RPS24 (ribosomal protein S24)
- MAP1B (microtubule associated protein 1B)
- ACTG1 (actin gamma 1)
- ANKS1B (ankyrin repeat and sterile alpha motif domain containing 1B)
- HDAC8 (histone deacetylase 8)
- CNTN6 (contactin 6)
- PMP22 (peripheral myelin protein 22)
- CTSD (cathepsin D)
- EXT1 (exostosin glycosyltransferase 1)
- NTN4 (netrin 4)
- ARPC2 (actin related protein 2/3 complex subunit 2)
- GPC6 (glypican 6)
- TRIM56 (tripartite motif containing 56)
- CEP112 (centrosomal protein 112)
- VDAC1 (voltage dependent anion channel 1)
- CDK17 (cyclin dependent kinase 17)
- IFI16 (interferon gamma inducible protein 16)
- RPL12 (ribosomal protein L12)
- DCBLD1 (discoidin, CUB and LCCL domain containing 1)
- TNNC1 (troponin C1, slow skeletal and cardiac type)
- ASPM (assembly factor for spindle microtubules)
- IFIT3 (interferon induced protein with tetratricopeptide repeats 3)
- RPL6 (ribosomal protein L6)
- GOPC (golgi associated PDZ and coiled-coil motif containing)
- TUT7 (terminal uridylyl transferase 7)
- ASTN2 (astrotactin 2)
- MKI67 (marker of proliferation Ki-67)
- PTPN12 (protein tyrosine phosphatase non-receptor type 12)
- EGR1 (early growth response 1)
- RPS19 (ribosomal protein S19)
- ETV6 (ETS variant transcription factor 6)
- SLC38A1 (solute carrier family 38 member 1)
- RPL32 (ribosomal protein L32)
- PRR11 (proline rich 11)
- GLIPR1 (GLI pathogenesis related 1)
- RPL34 (ribosomal protein L34)
- RPL36 (ribosomal protein L36)
- ACSL4 (acyl-CoA synthetase long chain family member 4)
- ST13 (ST13 Hsp70 interacting protein)
- CDK12 (cyclin dependent kinase 12)
- SMURF2 (SMAD specific E3 ubiquitin protein ligase 2)
- STXBP5 (syntaxin binding protein 5)
- TFPI (tissue factor pathway inhibitor)
- CDCP1 (CUB domain containing protein 1)
- RPLP0 (ribosomal protein lateral stalk subunit P0)
- IER3 (immediate early response 3)
- FOXP1 (forkhead box P1)
- ITFG1 (integrin alpha FG-GAP repeat containing 1)
- TCF12 (transcription factor 12)
- TRPC4AP (transient receptor potential cation channel subfamily C member 4 associated protein)
- TRIM55 (tripartite motif containing 55)
